CARD9
Homo sapiens, Harmonizome dataset LINCS L1000 CMAP CRISPR Knockout Consensus Signatures

caspase recruitment domain family, member 9. The protein encoded by this gene is a member of the CARD protein family, which is defined by the presence of a characteristic caspase-associated recruitment domain (CARD). CARD is a protein interaction domain known to participate in activation or suppression of CARD containing members of the caspase family, and thus plays an important regulatory role in cell apoptosis. This protein was identified by its selective association with the CARD domain of BCL10, a postive regulator of apoptosis and NF-kappaB activation, and is thought to function as a molecular scaffold for the assembly of a BCL10 signaling complex that activates NF-kappaB. Several alternatively spliced transcript variants have been observed, but their full-length nature is not clearly defined. [provided by RefSeq, Jul 2008] (NCBI Entrez Gene Database, 64170)

Link: https://ncbi.nlm.nih.gov/gene/64170
Set type: gene perturbation
Association: gene-gene associations by differential expression of gene A following perturbation of gene B
Measurement: gene expression by L1000 assay

Increased expression (249):
MAP7, NFATC3, CXCL14, HS2ST1, STAT3, IFITM1, FRZB, HOPX, AGR2, CD320, SSBP2, SELENOP, RNASE1, SPARCL1, PLK1, SCRG1, RNPS1, PSMD4, RNF167, GPM6B, AKAP7, IFITM2, MSX1, GRIA2, MEN1,
IGFBP2, LPCAT1, SIRT3, KCNE4, ESR1, GJA1, RAMP1, HSPB1, OSR2, CHRDL1, NPY, MARCKSL1, IL13RA2, THBS4, PCP4, PCSK1, CHKB, CAV1, LAMP5, RHOB, PGC, NUSAP1, MALL, FBXO11, AGT,
PLA2G2A, CHI3L2, CIT, CHAC1, TSPAN13, PDLIM3, METRN, ID4, LPAR1, SPINK2, DLK1, TFF3, ARHGDIB, CPA3, SPRY1, REG3A, PTK7, GET1, ALDH3A2, ENPP4, IFITM3, PPIC, CADM1, SDC2, PLPP3,
FGFR3, MRTFB, DCLK1, PMP22, SLC2A5, MNAT1, SUB1, JPT2, KANK2, FASN, TPSAB1, GUCY1B1, TUBB4B, HEY2, NUTF2, DHRS11, LEPR, CLEC2B, HSDL2, CYTL1, SH3YL1, COL21A1, SLC34A2, GGCT, SMYD3,
CA12, HMGB3, MGP, COLEC12, IGFBP5, PLTP, PPP1R3C, AQP1, TMEM158, MLPH, SLC39A8, GFAP, PRUNE2, SPON1, ACTB, ELN, CDC20, CNN3, TENT5A, EFHC2, SEPTIN7, AQP4, ANGPT1, XIC, AKR7A3,
COL18A1, NNMT, PLCH1, DPY19L1, GRB14, NID1, EMID1, CDC42EP4, MAOA, COMT, CBX1, HMGB2, TTC39A, HBB, DMBT1, SELENOF, AKR7A2, KAZN, MAT2A, COL3A1, BGN, IGLL1, SSX2IP, SLC1A3, CLDN3,
CACNA2D2, IGFBP4, PFN1, GSTA4, HS3ST1, DES, PLPP1, TSPAN12, CLU, APOD, BIN1, ICA1, BARD1, FXYD1, ARPP21, RAB8A, PENK, ECI1, SORBS1, EXPH5, SFTPB, ZCCHC10, GPM6A, RAB25, GLUL,
ACSL5, DMD, EVA1B, COXFA4L2, ISYNA1, RGS17, MMRN1, ABCD3, EGFL7, ABCA2, XYLT1, RNF19B, ENPP2, KCND3, PRKAR1A, SPON2, DYNLL1, ANP32E, TPI1, MFAP4, NAT1, MIOS, MID1, MTRR, CDH11,
PTN, MBIP, TUBB3, PSPH, SRC, SDHAF3, SKP2, GNG11, POLR2L, PTPN13, SLC37A4, REV3L, DIRAS3, CARHSP1, TRH, REEP1, MYL1, BTK, RAB23, UQCRC2, LYVE1, AK1, TXLNA, HCFC1R1, BANK1,
CASP2, DBF4, ITPRID2, RAB40B, GNA11, COPS7A, EFNB2, RPRD2, PSD3, YBX3, DAAM1, SPC25, IGF1, ZNF329, BCHE, PTGDS, NSMF, ITGB3BP, MAGEB2, WIF1, ZNF318, NEK2, RAPSN, MAZ

Decreased expression (249):
HSPA1A, PAN2, FIS1, CCL5, CXCL10, CXCL8, ANXA3, CXCL9, TNFAIP3, ROBO1, BEX4, MAGEA3, IL32, ADO, CTSS, MAL, TIMM22, S100A8, ALB, CD55, SLC7A7, GREM1, PIK3CD, SEMA3C, WDR7,
GPX2, KRT7, L1CAM, HSPH1, DEFB1, ANXA1, ABLIM1, KYNU, MNDA, MUC4, SFRP1, SIRPA, STXBP2, IL1RN, TCN1, PLAUR, NCF2, AHNAK, ATF3, ADD3, DEPP1, IRS2, FYB1, CDKN1A, UGT2B28,
OPTN, WARS1, IL7R, CXCL11, VEGFC, MFSD1, IKBKE, SOX11, LINC00623, CMAHP, BIRC3, HERPUD1, TRIM29, CAPG, MBD2, CXCL13, HSPA6, PSAP, SERPINB5, SGK1, RAB29, TSPAN8, CLDN8, NUDT9, CXCL5,
TIMM17B, PTGER4, CYBB, TNFRSF10B, PNMA8A, FAIM, CXCL12, PFKP, MVP, RIN2, FGL2, CRP, GOLGA8A, CDA, SPRR3, TADA2A, MAFB, BTG2, DACT1, TNIP1, KLK10, BST2, CDV3, TNFSF10, CCL20,
CSTA, RNF128, PPIF, OXTR, FOSL2, SHTN1, EIF5A, LAMB3, SYNE3, COL10A1, GZMK, STAT1, NCOA3, MAGEA4, TLR4, NUAK1, ZC3H12A, MPO, AKR1B1, LONP1, C7, AKR1B10, WDR45, IL1R2, ENTPD4,
S100A9, SLC6A14, ETFB, HECA, SPRED2, AHSA1, SLC38A1, MAP1LC3B, NARS1, ODC1, MXI1, TUFT1, C5AR1, HMOX1, RTCA, VIM, SLPI, ATP6V1D, FSTL3, ITGA3, HCK, IL10RA, SERPINB8, MICAL2, CEMIP,
PIK3IP1, GABRE, SLC20A1, EIF6, DNAJB2, SDC4, LBH, RIPOR2, C3, EHD3, CD27, TBC1D4, TYMP, AIM2, HPS5, BHLHE41, BMP7, FN1, HCRT, TREM1, PIK3CB, CA2, ZFPM2, TGFA, IGSF6,
IRAK3, IRF1, MSL1, MUC5AC, ALCAM, WDR13, SLC31A2, BCL2A1, PSCA, SLC12A1, ITGAV, ADH1C, GCH1, RIPK2, TSPO, ZCCHC2, TNFAIP8, PHLDA2, P4HA2, TIMP3, TAF1D, GUK1, SLC12A2, SAA4, PLCB4,
SLC39A14, SLC2A10, BICC1, F5, APOL2, KLF2, SAMHD1, SMAD4, KCTD12, CD40, MBL2, RRS1, EIF5, WAPL, SERPINB7, KLHL3, NOLC1, THBS2, PI3, LGALS3BP, NAB1, NOP16, BAG3, LAMC2, CST1,
UTP3, CSF2RB, FBP1, EGR2, RRAD, ELANE, KRT23, OSBPL1A, MAGEA12, RPS4Y1, TIPARP, RRAGD, ISL1, LY96, PIK3C2B, ATG101, TRIM16, MSLN, BAMBI, MARCKS, FHIT, SEC61A1, EVI2A, TRIM22
